NSI-189
Homo sapiens, Enrichr library LINCS L1000 Chem Pert Consensus Sigs

Set type: genes differentially expressed after treatment with a drug or compound
Resource: https://maayanlab.cloud/sigcom-lincs/#/Download

Up-regulated or higher (246):
ABCA8, ACAT2, ACLY, ACVR1B, ADA2, ADAT1, ADGRE5, ADH1B, ADIPOQ, AHNAK2, AKAP7, AKR1B1, ANP32A, AOC1, APLP2, ARPC1A, ARPC1B, ASCL1, ATP5F1B, AURKB, BCAP31, BEX4, BGN, BHLHE41, BNC2,
BRD3OS, BRD7, C1QBP, C2CD5, CADM1, CALCA, CAPG, CCN3, CCNB1, CCNB2, CCT5, CD44, CDC25B, CDH16, CEMIP, CHEK2, CHGB, CHMP4A, CKS1B, CLDN10, CLIC5, COG7, COL6A1, COL8A1, CPB1,
CPS1, CREB1, CRK, CTPS1, CUX1, CX3CR1, CXADR, CXCL12, CXCL2, DDX21, DHCR24, DHCR7, DLD, DLGAP5, DOK5, E2F2, EIF5A, ELP5, EMP2, EMX2, EPCAM, ESR1, FABP4, FBLN5, FKBP1A,
FMOD, FOLR1, FOS, FOXG1, FOXM1, FRYL, FZD4, G6PC3, GNA15, GNAS, GOLGA8A, GOT1, GPER1, GPX3, GRWD1, GSTP1, GYS1, HACD3, HAS2, HAUS7, HEATR1, HMGB3, HNRNPAB, HNRNPD, HOXB2,
HOXB6, HSPA1A, HSPA5, HTR2B, HYOU1, ID1, ID3, ID4, IDH3A, IFRD2, IMPA2, INHBA, INSM1, IRAK1, ISOC1, ITGB1BP1, JPT1, KIAA0232, KIF11, KIF3B, KLF6, KLK5, KLK6, KRT14, KRT7,
KYNU, L1CAM, LACTB2, LAMA3, LAP3, LDB2, LGALS3BP, LPCAT1, LXN, MAEA, MAF, MAGEA12, MAN2A1, MAP7, MAPK13, MEF2C, MFAP5, MFGE8, MRPS2, MRPS30, MRS2, MSL1, NAE1, NCAPG2, NDN,
NDRG1, NINJ2, NNMT, NPIPB3, NQO1, NRCAM, NUP107, NUP85, NUSAP1, OBSL1, ODC1, OIP5, PAEP, PCK1, PCLAF, PCNA, PCSK1, PCYOX1, PDCD6, PDIA6, PDZK1, PGAM1, PITX1, PKM, PLAUR,
PLEKHB2, PLTP, PODXL, POLR2A, PPP2R1B, PRC1, PRDX3, PRELP, PRPF4, PRPF8, PRUNE2, PTBP1, RRM2, SC5D, SCD, SCG2, SCNN1A, SELENOP, SELENOT, SERPINA1, SET, SF1, SFPQ, SHC1, SINHCAF,
SLC14A1, SLC2A3, SLC47A1, SLC75A1, SLCO3A1, SLCO4C1, SMC1A, SMC2, SNTB2, SPINT2, SPON2, SPR, SRPX, SRSF1, SRSF5, SS18, STRAP, TCTA, THAP11, THBS2, TIGAR, TIMP3, TM9SF3, TMEM230, TNC,
TNFRSF11B, TPI1, TPM4, TRAPPC4, TRIP13, TST, TUBB, TUBB6, TUFM, TXNDC9, TYMS, UBAC1, UBQLN2, UNG, VCAM1, VCL, VEGFA, XPO1, YWHAE, YWHAQ, ZWINT

Down-regulated or lower (245):
CMPK1, IL2RB, APOD, CAMKK2, SRGN, TESC, CNN3, EIF2AK3, INPP5A, ISG15, CERS6, EMP1, ANXA5, RUBCN, IFI6, CST7, FKBP1B, GBP2, NOP53, TESK1, LYZ, RPS6KA5, BCHE, SAMD4A, IL32,
RHOC, ITGAV, IGBP1, ANKRD28, LMO4, TSPAN13, PACSIN2, SCGB1A1, COL18A1, GNG11, RNASE1, STC2, ARHGEF40, ABCG1, CXCR6, EIF2D, EYA1, NKX3-1, SPINK1, TPSB2, COL9A2, ABLIM3, F3, HLA-DRA, ZNF91,
LPAR2, RRAS2, HLA-DMB, CTSH, PRKCB, ARHGAP29, SCUBE2, PRDX2, MYO1B, PPP1R3C, CD3E, INPP4B, TNIK, TRPM4, CD55, GRB7, SRC, ZIC1, ZFP36L1, STAP2, GZMK, GZMA, GAPDH, SERPINA3, IRF7,
MPO, TXNIP, TFF3, TCF12, NFATC3, HLA-DQB1, EPHB2, PSPC1, PLXNA2, IFI44L, PLEKHM1, MMP10, CUTA, CXCL13, PRKAG2, DIPK1A, ACTG2, SLC4A1, IL1RN, CAST, DCLK1, ENTPD1, WSB2, MYH11, DNAJA3,
DCXR, BIRC3, KCNJ2, AKT3, ELOVL5, ZNF593, PMP22, CEP57, SERPINB9, DRAM1, GSDMB, GNAI1, MLF1, PAN2, GATM, MYLK, DAD1, FGFR4, CCL5, CLDN4, CD3D, TPSAB1, CYP4B1, UGDH, PLEKHO1,
GZMB, LYN, CD8A, RPS4Y1, HIP1R, CDK5RAP3, HPGD, LSM5, UPK1A, AHSP, PFKL, HOPX, WLS, IKZF1, TIMM9, PTPRCAP, TGFBI, SCAND1, MYRF, CXCL10, ISCU, DDIT3, PLAAT4, GCH1, TUBB2A,
SPP1, PTGDS, SYT1, PHTF2, MTCL1, RNF167, S100A2, C1QTNF3, CSPP1, SERPINB7, GYPC, METRN, HLA-DPA1, AKAP12, RELB, NKG7, RHOBTB3, TBX3, DGKD, GBP1, PSMB9, CCL4, BMI1, DDAH1, SNAP25,
KAT2B, NRIP3, PYCARD, TMEM123, SFN, NFAT5, TM4SF4, PENK, DYNLT1, NSG2, RPL36, IKBKE, POU2AF1, ALDH1A3, AHCYL1, PLA1A, CD19, MS4A1, IFITM1, CYP1B1, RRAGD, CCNB1IP1, SERINC5, CYFIP2, PCSK6,
INHBB, ZBTB11, TP63, FAM3C, SCD5, CYP1A1, NUP58, MX1, SCGB2A2, MICAL2, EZR, CRISP3, FGF13, MKNK2, OGFRL1, CD40, MYL12A, PAX5, PDGFC, APOBEC3G, KYAT3, SSBP2, CLEC2B, CD52, UPK1B,
SPRY1, KRT10, TOX3, RASGRP1, POLR1D, MYCL, SERP1, SEC62, XCL1, UGCG, ZNF423, SPARCL1, EGR1, GZMH, ZNF277, ZBTB18, EREG, CHST2, SPATS2L, LYRM4
